Organism: Homo sapiens
Source: Enrichr library Gene Perturbations from GEO
Set type: genes differentially expressed after knockdown, knockout, mutation or overexpression of the named gene
Resource: http://www.ncbi.nlm.nih.gov/geo/

Up-regulated or higher (333):
ABL1, ABLIM1, ACADVL, ACTN4, ADM, AKAP12, AKR1B1, AKR1C1, AKR1C2, AKR1C3, ALDH3A1, ANXA5, AP2M1, APLP2, APP, ARID5B, ARL4A, ARRDC3, ATF4, ATG14, ATOSA, ATP2B4, ATP6AP1, ATP6V1A, ATXN10,
AVPI1, BASP1, BMF, BRD8, BTG1, C3, CAMLG, CAPNS1, CBLB, CCBE1, CCDC28A, CCN2, CCNDBP1, CCNG1, CCNG2, CCNY, CD151, CD44, CD55, CD59, CD63, CD81, CD99, CDCA7L, CDK5RAP3,
CDKN1B, CEBPB, CEBPD, CHCHD2, CHMP2B, CITED2, CLDN1, CLK1, CLSTN1, COX4I1, CPM, CREBRF, CRIM1, CSDE1, CST3, CTDSP2, CTNNAL1, CTSB, CTSC, CYB5R3, CYBRD1, DDB1, DDR1, DEK, DEPP1,
DESI2, DKK1, DPYSL2, DSG3, DSP, DST, DUSP1, DUSP10, DUXAP9, EEF2, EFNA1, EGFR, EIF1, EIF3E, EIF3H, EIF4H, EPB41L4A-AS1, EPS8, ERBB3, FBLN1, FKBP5, FKBP9, FLNA, FLNB, FNBP1L,
FOXP1, FOXQ1, G6PD, GAA, GAB2, GABARAP, GABARAPL1, GANAB, GASK1B, GATA3, GBE1, GBP2, GLCCI1, GLUL, GNB1, GOLGA8B, GPR137B, GPRC5A, GPX4, GRB7, GRN, GTF2IP1, H1-2, H2AC19, H2AC6,
HBP1, HERPUD2, HIGD2A, HLA-A, HLA-B, HLA-C, HLA-E, HMGA1, HMGB2, HMOX1, HNRNPA1P10, HNRNPA3, HOXC6, HPS5, HTRA1, IER3, IER5, IFI16, IP6K2, IQGAP1, IRS2, ITGB4, ITGB8, IVNS1ABP, JUP,
KCTD3, KDELR1, KHDC4, KHDRBS1, KLF4, KLHDC2, KLHL21, KLHL24, KLHL7, KTN1, KYNU, LAMA5, LAMB1, LAMB3, LBH, LDHB, LEPROT, LGALS3, LGALS3BP, LOC93622, LUZP6, MAF1, MAFF, MAFK, MALAT1,
MAP1LC3B, MAP3K5, MAPK6, MAT2B, MGAT4B, MIMS2, MIR205HG, MIR21, MKRN1, MRFAP1L1, MRPS24, MRPS6, MSN, MT1H, MT1HL1, MT1X, MT2A, MXI1, MYH9, NBPF10, NBPF11, NBPF14, NBPF15, NCOA4, NDRG1,
NEAT1, NFE2L1, NFKBIA, NFKBIZ, NME1-NME2, NNMT, NPC2, NR1D2, NR3C1, NT5C3A, NUPR1, OS9, OSGIN2, PABPC1, PAIP2, PALLD, PAPSS1, PAWR, PDLIM1, PEBP1, PERP, PGRMC2, PIK3IP1, PILRB, PKD1P1,
PKIG, PKM, PLSCR4, PMAIP1, PNRC1, PON2, PPP1R18, PRDX5, PROS1, PRR16, PSAP, PSMB4, PSMG2, PTK2, PTPN14, PTPRK, PTPRO, PUM1, PXDN, RAB9A, RAC1, RALA, RANBP9, RB1CC1, RBMX,
RETREG3, RGS2, RNF44, RPL11, RPL13AP6, RPL19, RPL3, RPL32, RPL36, RPL36A, RPL6, RPLP0P6, RPN2, RPS26, RPS5, RTL8C, SAT1, SCPEP1, SDCBP, SELENOP, SEMA3C, SERINC1, SERINC3, SESTD1, SETD7,
SGK1, SH3BGRL, SLC25A3, SLC25A39, SLC35E2B, SLC38A2, SLC5A3, SLITRK6, SNHG16, SNHG7, SNHG8, SNX9, SOX4, SPOCK1, SSR4, STOM, TBC1D14, TCF7L2, TFPI, THAP9-AS1, TIMP2, TIPARP, TM4SF1, TMEM245, TMEM258,
TNFSF10, TNS4, TOMM7, TP53INP2, TRIM25, TSPO, TTYH3, TXNIP, UBA52, UBE2D1, UBE2E3, UBL3, UHRF2, ULK1, UQCRC1, VAT1, VAV3, VDAC2, VMP1, WASF2, WBP1, WBP1L, WBP2, WEE1, WSB1,
YBX1, YPEL3, YPEL5, ZFAS1, ZFYVE1, ZKSCAN1, ZMAT3, ZNF395

Down-regulated or lower (267):
ABCB10, ABCD3, ABCE1, ABRACL, ACADM, ACTB, ACTG1, ACTR3, ADA, AHR, AIMP2, AJUBA, ALDH1A3, AMIGO2, AMOTL2, ANP32E, ANXA3, ANXA8, ARCN1, ARF4, ARF6, ARFGAP3, ATP1B1, ATP2B1, ATP5IF1,
AZIN1, BCAR3, BCAS2, BHLHE40, BNC1, BZW1, C1orf116, C1orf198, C1QBP, CA2, CAP1, CAPZA1, CAV2, CCN1, CCT2, CCT6A, CD24, CDK2AP1, CLDN7, CLIC1, CNN3, COMMD8, CORO1C, COX20, CRIP2,
CSRP1, CYC1, CYCS, DCAF6, DCBLD1, DDIT4, DDX21, DDX47, DDX5, DEGS1, DEPDC7, DLX2, DNAJA1, DNAJB1, DNTTIP2, DPM1, DYNLL1, DYNLT1, EEF1A1, EEF1A1P9, EFNB2, EFR3A, EID1, EIF4A3, ELL2,
ELOC, EMP1, EMP3, ENAH, ENO1, ENOPH1, ERH, EZR, F3, FGF2, FHL2, FRMD6, FTH1, FTH1P5, FTSJ1, FZD2, FZD6, G3BP2, GLIS2, GNG10, GOLPH3, GORASP2, GTF3C6, HACD2, HAT1,
HDAC1, HIF1A, HIGD1A, HNRNPAB, HSPA1A, HSPA1B, HSPA5, HSPA8, HSPE1, IARS1, ID1, ID3, IER2, IGFBP3, IMPA1, IRF2BPL, IRX3, JPT1, JUN, KANK4, KIF5B, KIFBP, KLF10, KPNA2, KRT10,
KRT14, KRT18, KRT6A, LDHA, LMNA, LOC100505937, LRRC47, MAEA, MAFB, MAL2, MANF, MAT2A, MICU2, MIR100HG, MIR1244-3, MIR22HG, MLLT11, MMADHC, MORF4, MRPL27, MRPL3, MRPL33, MRPL36, MRPS23, MT-CO1,
MT-CO2, MT-CO3, MT-ND4, MYADM, MYD88, MYL12B, NAA50, NARS1, NDUFAB1, NDUFS6, NEK7, NET1, NIPSNAP3A, NME7, NOL7, NOP58, NQO1, NXN, PCBP1, PDCD10, PDCL3P4, PDIA6, PEA15, PFDN2, PFN1,
PHLDA2, PIK3R1, PLAU, PLK2, PLPP3, PMEPA1, PNMA1, PPIC, PPIL1, PPP1CB, PPP1R13L, PRDX1, PRNP, PSMA4, PSMB3, PSMC6, PSMD12, PSMD14, PSMG1, RAB10, RAB1A, RAN, RAP1B, RBM12, RBX1,
RIPK4, RND3, RNF11, RPL26L1, RPL37A, RPS11, RPS13, RPS3A, S100A16, SAMD11, SBDS, SCG5, SCOC, SDC4, SEC23A, SEC23B, SEC61B, SERPINE1, SFN, SLC16A3, SLC30A1, SLC7A5, SMIM15, SNRPG, SPDL1,
SRP19, SRP9, SRSF2, SRSF3, STK39, SUB1, SUMO2, TARS1, TBCA, TENT5B, TIGAR, TIMM17A, TMED2, TMED7, TMEM135, TMSB10, TMSB4X, TNFRSF12A, TOB1, TRIM16, TUBA1A, TUBA1B, TUBA1C, TUBA4A, TUBB3,
TUBB4B, TUBB6, TUBG1, TXNDC9, TXNRD1, UAP1, UBA2, UBQLN2, UGDH, UGP2, VBP1, VCL, WSB2, XBP1, YWHAG, YWHAZ, ZMPSTE24

Gene set: PIK3CA druginhibition human GSE17785 sample 1893
Study: GSE17785
